Organism: Homo sapiens
Source: Enrichr library Sciplex Drug Perturbation Signatures 2025
Set type: genes differentially expressed after treatment with a drug or compound
Resource: https://jaspar.elixir.no/

Up-regulated or higher (500):
TOB1, NLN, PLA2G12A, SHROOM2, ACBD6, RPS8, TOGARAM1, WWP1, CCAR1, XXYLT1, HECTD1, TTC3, LRIG1, DSCAM, PLEC, SERF2, HEATR6, DNAJC5, DEK, RPN2, VWA8, DYRK1A, CELSR2, CENPB, CCT3,
TNRC6A, RPS3, SERBP1, BRD2, CFAP44, AKAP11, ZNF609, TRIM33, NT5C2, CLTC, FCHSD2, NDUFA10, MRTFA, CHD9, RPL14, NCAPG2, RPS21, ANKS1B, RPL39, KNL1, PRKCSH, SLC19A1, SQLE, NOP58, ZNF106,
ATG10, PRKRIP1, BMP7, SLC4A7, ATIC, WDR33, IMMP2L, PUM3, MSL2, UBR4, FAM222B, MAPK1IP1L, GON4L, NIN, MUSK, EMC3, OSBPL10, BRI3BP, MYO9A, REV1, RPS23, SNX14, LRBA, MORF4L2, GMPS,
SLC38A2, MPPED2, COX4I1, CLSTN1, ENOSF1, PCBD2, ZNF367, NCKAP5, PNPT1, SLC38A10, CCDC85B, MLEC, CMYA5, COMMD10, EZH1, CANX, RHBDD1, POM121C, HNRNPL, COX8A, SKA2, RPL12, MACROD2, SETX, CD2AP,
BAZ2B, SMG6, ACYP2, HACD2, RPS28, ZNF148, MAML3, TBL1X, ANLN, THBS1, PTGES3, URI1, WDHD1, SRRM2, PATJ, CTNND2, MIB1, BSG, ZBTB7A, UQCC1, MTSS1, ZBTB11, NTAQ1, NAV2, CMSS1,
RPL37A, USP48, RPS17, SND1, SLC38A1, PNISR, GALNT15, SMG1, ZZEF1, SEC63, LIMS1, SLC35D4, CCDC138, CDC42BPA, RPLP0, NUP62, KAT7, S100A11, SRBD1, RASSF3, SMAD3, SLC25A24, LRCH1, TUBGCP4, PSD3,
ARID1B, P4HA1, SHQ1, RPL21, BRCA2, ARHGAP12, NMRAL1, GOLGA4, SGCG, SLC7A2, KMT2A, SPRED2, GOLM2, DENND4A, SPTLC2, L2HGDH, TAPBP, NRBP1, CSE1L, KAZN, CADM1, ARPP19, MACF1, NFIB, PTPRF,
GINM1, TFF3, RPL8, THRAP3, GORASP2, FOXO1, ZMPSTE24, ATP2A2, ARID4A, ASPM, IREB2, CDK13, PRKAR1B, SERPINA2, PSIP1, ATAD2, WDPCP, GPHN, SLC16A6, MYCBP2, ARIH1, RPS6, PTRH2, ZNF75D, DCAKD,
MED13, ATXN7, MAST4, EIF4G3, PPP3CA, TM9SF4, SERPINA3, H2AZ1, NDC1, CTBP2, ELP4, ATP2B1, UBA2, IFT88, SLC33A1, ERC2, TAOK3, COBLL1, CDK17, MARVELD2, SFXN5, GSE1, GTF2F2, ATXN2, VRK1,
BPTF, ATL2, BRCA1, VKORC1, PDE8A, CSDE1, PHACTR2, CKAP5, LMBR1, DSPP, TMEM164, MAGI3, CUL1, RANBP17, RMND5B, TMTC2, SPIDR, HLCS, MED12L, MTDH, LUC7L, DNMBP, ANKRD17, PCMT1, PPM1D,
SREBF2, RAD51B, NHS, GATAD2B, DMAC2L, SUCO, TRPS1, TGOLN2, DYNC1H1, EDC3, KMT2C, YBX3, KIAA0825, LNPEP, AP2S1, PRPF8, SETD5, UBE2K, KTN1, NAA50, GLYR1, PITPNC1, ZMYND8, TRIO, NSUN6,
SIL1, XPR1, TASOR2, RPS5, VPS13B, ANK3, ARPC1B, FLNA, ABHD11, FANCC, RPN1, EMP2, INPP4B, EIF3B, LUZP1, NTN1, PABPC1, LDLRAD4, SCFD2, MMS22L, NRP1, HELLS, RPL19, CHRNA5, SLC1A5,
TAOK1, ELOVL6, MGAT5, PPIB, NONO, ROCK2, CNIH1, NCAM2, DIDO1, SDK1, KDELR1, MDN1, PRSS23, AUTS2, NAA20, SIDT1, KIF14, LARS2, XBP1, MIS18BP1, NDUFB7, NOL11, STAG2, LTBP1, SIN3A,
USP32, SLF2, ACOT7, TOPBP1, ACAP2, JADE3, DIAPH1, MRC2, MPP2, CTCF, MARK2, CCND1, USP34, SLC6A4, RREB1, ITM2B, SSH2, GNAS, PGR, GNA14, IQGAP1, TRAPPC9, ZNF43, SLC39A6, MYO1D,
EPC2, NEBL, ZFP36L1, SCLT1, NASP, LRRFIP1, EPRS1, WAPL, BIRC6, ANXA11, CAMSAP2, PCYOX1, TMOD3, STT3B, BMPR2, NAP1L1, MRPL13, BARD1, TFF1, SPTBN1, ITGB5, TBL1XR1, HIBCH, TIAM1, GATAD2A,
ANKRD11, ATP6V1G1, DROSHA, BCAP31, HM13, ATXN7L1, INTS2, TEX2, CLDN3, PRKCH, RBM47, PISD, MTREX, TANC2, CCNE2, DZIP3, SCAI, PARD3, EPHA6, RACK1, ATP6AP1, SUCLG2, ALDH7A1, PMEPA1, MAP7,
AQR, KRIT1, ARSG, EEF1D, GDE1, SLC9A7, D2HGDH, FNBP4, TPT1, TFRC, THOC7, DDB2, ADAMTS19, POLK, FBXL20, GREB1, ZC3H13, EIF3H, RPL15, THSD4, RTF1, GALNT6, CEP350, ATP1A4, DOCK1,
KCMF1, SMC1A, HERC1, HELZ, CNOT6, CLU, CADPS2, WDR59, SMCHD1, RALGAPA1, RABGAP1L, MAP2K5, LRPPRC, LMTK2, SCD, N4BP3, PSMB7, PTK2, AHNAK, APPBP2, HSP90B1, LRIF1, TMEM117, PDIA3, RPL7L1,
ANKRD13D, UGDH, LARP1, FTL, RAB3GAP1, NOLC1, AFF4, TMEM150C, PSMD6, STRBP, TIMELESS, EEF1A1, PDIA4, MTA3, ATRN, NPM1, GRB2, MED15, SIMC1, TMBIM6, LAPTM4B, TKT, SRSF4, ITGA2, MLLT10,
BRIP1, STAU1, FOXK2, TOP2A, VPS13A, CENPP, SUN1, ANAPC5, ERGIC3, CDK6, NDUFAF6, STRN3, CST3, SDHB, CHCHD6, PROC, KIF21A, PRKCA, CAPN8, AGR2, TCF25, FANCL, SMYD3, CLINT1, CALR

Down-regulated or lower (497):
ABAT, ABCA12, ABCC5, ABHD2, ACACA, ACTG1, ACTN1, ACTN4, ADAM17, ADCY1, ADD1, ADGRV1, ADIPOR2, ADRM1, AHCYL1, AIF1L, AKAP13, ANKIB1, AOPEP, AP1G1, APBB2, APOD, APOLD1, ARHGAP24, ARHGAP35,
ARHGEF12, ARID2, ARID4B, ARMC9, ASAP1, ASCC1, ASH1L, ATE1, ATOSA, ATP5F1E, ATP6V0E1, ATP6V1A, AVL9, B3GAT3, B4GALT1, BAG6, BCAP29, BCAS3, BCAS4, BCL9L, BICDL1, BMPER, BRAF, BTRC, BZW2,
C1QTNF6, CA4, CALCR, CCDC170, CCDC47, CCDC93, CCNI, CD9, CDKAL1, CDPF1, CEP104, CEP164, CERS6, CERT1, CFDP1, CHD6, CHST15, CHURC1, CLASP1, CLIC4, CLMN, CNKSR3, COL4A5, COPA, CORO1C,
CREBBP, CSNK1A1, CSRP1, CTTNBP2NL, CUL5, CUX1, CYB561, DAAM1, DCAF4, DCAF5, DCAF6, DCDC2, DDAH1, DDX17, DENND5A, DHDDS, DHX15, DIP2C, DMXL2, DNAAF9, DNAJC22, DOCK4, DOCK6, EEIG2, EIF2AK2,
EIF3A, EIF4A1, EIF4G2, EIPR1, EMSY, ENTREP1, EPB41L2, EPB41L4B, EPHA4, ERBB4, ERBIN, ERN1, ESCO1, ESD, ESRP1, ETFA, EXD3, EXOC6B, EXOC7, EZR, FAM174B, FANCM, FBP1, FBXW5, FCHO2,
FER, FERMT2, FHIP1A, FNBP1, FOXO3, FOXP1, FUT8, FXYD3, FYCO1, G3BP1, GABPB2, GALK2, GAN, GAPDH, GCC2, GCH1, GFPT1, GLRA3, GNAI3, GNAQ, GNB1, GNB2, GNGT1, GNPDA1, GOLGA2,
GPALPP1, GPATCH8, GPBP1, GPC6, GPD1L, GPR137C, GPRC5A, GREB1L, GRHL2, GSK3B, GSPT1, GTF2I, GTF2IRD2B, GTF3C1, H2AC6, H2AJ, HDHD3, HEATR5B, HECW2, HELZ2, HERC2, HIF1A, HIP1, HIVEP3, HLTF,
HNRNPA2B1, HNRNPAB, HNRNPU, HNRNPUL1, HSCB, HSPA9, HSPB1, IDH2, IDH3G, IDI1, IFI27, IFI6, IL13RA1, INO80, IPMK, ISG15, ISG20L2, ITFG1, ITGB1, ITPKC, JAK2, JMJD1C, JUP, KDM2B, KDM5B,
KIAA0513, KIAA1671, KIF27, KIF3B, KIF4A, KIF5B, KLF6, KMT2E, KMT5B, KRT18, KRT19, KRT8, KRT80, KYNU, LAMTOR4, LAPTM4A, LARGE1, LATS1, LDHA, LDLR, LGALS3, LGALS3BP, LITAF, LLGL2, LMCD1,
LPGAT1, LRRC58, LRSAM1, LYPD6, LYPLA1, MACROH2A1, MAML2, MAP4K4, MAX, MBD5, MED13L, MGRN1, MIPEP, MISP, MKLN1, MOSMO, MRPS16, MRPS34, MSI2, MUC16, MYH14, MYH9, MYL12B, MYO1E, MYO5A,
MYO6, MYO9B, MYOF, NAALADL2, NBPF15, NCOA2, NCOA3, NECAB1, NEDD9, NEK1, NFAT5, NFATC2, NHERF1, NHSL1, NIBAN2, NINJ1, NME1, NOS1AP, NPLOC4, NQO1, NRCAM, NRDC, NRG3, NSD1, NUCKS1,
NXNL2, OGFOD1, OSBPL8, PACS1, PACSIN2, PALLD, PARD6B, PARP14, PARP9, PAWR, PCLAF, PCNT, PDCD4, PDCD7, PDE7A, PDXK, PFN1, PGK1, PGP, PGRMC1, PHB2, PHKB, PIAS1, PIAS3, PIK3C2A,
PIK3R1, PIP4K2A, PITPNB, PKIB, PKM, PKP4, PLEKHA6, PLEKHM2, PLXDC2, POGZ, POLR2A, POLR2I, POLR2L, PPDPF, PPM1H, PPP1CA, PPP2R2D, PPP2R3C, PPP2R5E, PPP4R1, PPP6C, PRPF40A, PRRC2B, PRRC2C, PSMB2,
PSMD8, PTEN, PTPN14, PTPRG, PUM2, R3HDM1, RAB11FIP1, RAB31, RAB7A, RABGAP1, RALGPS2, RANGAP1, RAPGEF1, RAPH1, RBL2, RBM14-RBM4, RBM26, RBM8A, REEP3, REV3L, RFX3, RGS6, RHOBTB3, RHPN2, RIGI,
RIN2, RMDN1, RMND1, RPL10A, RPL28, RPL29, RPL31, RPLP1, RPS12, RPS18, RPS24, RPS25, RPS6KA5, RRP36, RSBN1, RSF1, RYBP, S100A10, SACK1B, SATB2, SCUBE2, SEC11A, SEC24A, SEC24C, SEC24D,
SELENBP1, SEMA3C, SENP5, SETD7, SF3B1, SGMS1, SGPP1, SHANK2, SKP1, SLC12A2, SLC20A2, SLC24A3, SLC25A25, SLC25A29, SMAD5, SMAD6, SMARCA5, SMC4, SMG5, SMIM44, SNX13, SNX29, SOD2, SP3, SPATS2L,
SPG11, SPTSSB, SRGAP1, SRP54, STAT1, STK24, STK38L, STMN1, STOX2, STX17, SULF2, SUPT20H, SYNJ2, TAGLN2, TBC1D9, TCEAL4, TDG, TENM3, TET2, TET3, TFDP2, TGFB1, TGFB2, THADA, THRB,
TLE1, TMED8, TMEM184C, TMEM64, TMEM65, TMSB10, TNKS2, TNRC18, TOB2, TOP1, TPD52, TPM1, TPM3, TPM4, TRERF1, TRIM37, TRIP12, TSC22D1, TSC22D2, TSPAN15, TUBB, TUBB4B, TUFT1, TULP3, TYW1B,
UBA6, UBAP1, UBB, UBC, UBE2D3, UBE2H, UBQLN1, UBTD2, ULK1, UNK, UQCRQ, USP22, USP6NL, USP7, VCL, VCP, VDAC2, VMP1, VPS72, WDR26, WDR37, WDR45, WEE1, WWC1, WWC2,
YES1, YWHAB, YWHAQ, YWHAZ, ZC3H14, ZC3HAV1, ZDHHC12, ZFAND3, ZFAND6, ZFHX3, ZHX3, ZNF251, ZNF292, ZNF638, ZNF718, ZNF785, ZNF91, ZNHIT1, ZNRF1, ZNRF3, ZSWIM5, ZXDC

Set: MCF7 REGORAFENIB 10NM 24H
